Organism: Homo sapiens
Source: Enrichr library LINCS L1000 Chem Pert
Set type: genes differentially expressed after treatment with a drug or compound
Resource: https://clue.io/

Up-regulated or higher (46):
ACTL7A, AFF1, APOE, ATP1B1, ATP2A3, CAV1, CCND2, CEP104, CHAC1, CSNK1A1, CTSL, DCAF11, DPT, DST, EAPP, EI24, GOLGA1, H2BC8, HIP1R, KBTBD11, MARK1, MTMR7, NOX4, NPHP4, NVL,
PLPBP, PNP, POLR1HASP, PROS1, RAD50, RSU1, TAF1A, TRIM13, WSB1, ZNF839, ZNF84, ZNF93, ZNHIT1, ZNRF4, ZP2, ZPBP, ZRSR2, ZSCAN12, ZSCAN16, ZYX, ZZEF1

Down-regulated or lower (98):
ABCG1 ABRAXAS2 ACTB ACTR5 ADAM5 ALDH6A1 ALOX12B AMBRA1 AMD1 AMH ANKLE2 ANO10 ANXA3 APAF1 ARHGAP26 ARL1 ARMC8 ASB1 B4GALT4 BATF BCAR3 BTD C2CD2 CA12 CCL8
CD47 CD7 CD86 CDC16 CDH18 CDKL5 CES3 CHRM2 CIAPIN1 CILP CNIH1 CNOT4 COL4A6 COL5A1 COPS7B CPNE3 CUL3 CYP2D6 DAXX DBN1 DCAKD DEGS1 DUSP3 EED EIF2AK1
EIF4EBP1 ELMO1 ELOC FERMT2 FGF18 FGFR2 FKBP15 FOLH1 FRAT2 FUBP1 FXYD3 GABPB1 GABRG2 GFI1B GGTLC2 GMIP GMNN GNAS GNB3 GPATCH3 GPLD1 GPX7 GRK3 GUCA2B GUCY1A2
H2AZ2 H2BC5 HROB ITGB5 KEAP1 LAGE3 LSR MROH9 MYL9 NENF OXCT1 PRUNE1 PSME2 RNMT RPN1 SMC4 STAT5B TFDP1 TIMM17B TMEM109 TOR1A TRAM2 ZC2HC1C

Gene set: CPC006 MCF7 24H-tgx-115-160.0
